ST-019366
Homo sapiens, Enrichr library LINCS L1000 Chem Pert Consensus Sigs

Set type: genes differentially expressed after treatment with a drug or compound
Resource: https://maayanlab.cloud/sigcom-lincs/#/Download

Up-regulated or higher (249):
KLF10, TAF10, MAOB, CCN2, AHNAK, PUS7, DHRS2, TMEM106B, INHBB, HOXC6, CD93, TMT1A, EIF4G1, FIS1, VTCN1, PEX5, ASPN, PTN, ATP6V0B, CTNND1, CYP4B1, GTPBP8, CERK, NOTCH1, KLK5,
MCAM, AKAP12, SOX17, ADGRF5, RAC2, PEG3, MXRA8, GSTT1, LAMP5, CADPS2, ZSCAN18, LY6E, ACVR1, TBC1D9, OPHN1, PFDN4, IGF1, SCUBE2, LHFPL6, ZBED5, JUND, LAMA5, VWF, GATA3, VPS28,
SNIP1, ELN, ZMAT3, IRS1, VEGFD, TRIB3, STARD13, MMP9, PLSCR3, FAM3C, RRP8, DEPP1, CSK, FOXC1, ADGRL2, LTA4H, NUDCD3, SOX9, JAG1, CDC45, RXYLT1, AMOTL2, EPHA2, C2CD2, RBP1,
HOXD1, HPCAL1, NPY1R, PAK1, GABRP, COPS7A, ZBED2, NBPF10, RNF144A, PRELP, TP53, KLC2, UTP3, ALDOA, OSBPL3, POLG2, PCDH9, THY1, MICAL2, PRR7, MARCKSL1, CLU, SF1, TXNL1, TRIP6,
CCNA1, KRT7, NELL2, OAS2, FNBP1L, TSPYL5, HLA-DOB, PARP2, UBQLN2, ZNF217, POLR1D, BEX3, GRIA2, SERPINA5, NTRK2, ICAM2, THBS1, NFIB, PNMA1, HEY1, SPRED2, DUSP6, TRIM22, UCP2, PNMA8A,
PDGFRB, CYP1B1, ISG15, HIP1, RPS4Y1, ILK, ATP5F1D, OSMR, OLFM1, SELP, PCBP1, ID1, POLR2I, TMEM204, WASF2, EIF3F, BRD4, ESR1, KDM5D, RPS6KA2, TGFBR2, TM4SF1, SFRP4, COL15A1, HSPH1,
EIF1AY, KRT19, DDAH1, RELB, FASTKD5, MOAP1, RGS5, NDRG2, YTHDF2, KLK7, ACTR3B, RPIA, IRF1, PNKP, DIDO1, IGF2BP3, MXRA5, CHODL, NFATC1, FUT1, BTBD3, THBD, CARD8, SERPINA1, PAFAH1B1,
WSB2, ALG8, CRYBG3, KRT17, CAST, RNF103, ADIRF, TESC, SLC25A11, CYBRD1, SMAD2, TIMM9, MX2, CDH5, BCAM, CHGB, ARHGAP29, TACSTD2, TIMP1, AGRN, EPB41L4B, CTSZ, MT1E, MTA1, PDE8B,
MGAT4B, DKK1, IER2, KRT23, NOTCH3, CCND1, CAPNS1, IMPDH2, FLRT3, CNN2, TCEAL9, FJX1, DUSP7, TSKU, NEO1, ELK3, ITGA6, FMO2, WT1, ALCAM, CHPT1, CDH11, SLC43A3, KLHL21, BTG3,
MX1, LEF1, SHC1, GNB2, NPM3, DNTTIP2, P4HTM, OLFML2B, KLK10, HHEX, KRT14, SLCO1B3, SLC30A1, BCL3, ENDOD1, IGFBP4, INSR, CRIP2, FKBP10, UBE2N, SCD5, BGN, DLC1, LRRN3

Down-regulated or lower (244):
ABL1 ACKR3 ACSF2 ADCY9 ADH5 AKR1B10 ALDH2 ALDH9A1 ALOX5AP AMIGO2 AMPD3 ANKS1A ANXA5 AOC1 APOD AQP3 ARG1 ATP8B1 AUTS2 AZU1 BAALC BASP1 BCHE BCL2A1 BLVRA
BPGM BPHL C1QTNF3 C5AR1 CALML5 CAPN3 CARHSP1 CBX1 CCL5 CCNB1 CCNE2 CD160 CD69 CDC25B CEACAM5 CEACAM6 CFD CHST11 CITED2 CLEC2B CLEC5A CLIC3 CNIH4 CNPY3 CNR1
COG2 COG7 COL4A5 COL5A2 COL6A1 COL6A2 COLEC12 COTL1 CRELD2 CRISP3 CRYBG1 CSRP2 CST1 CST7 CSTA CTSA CYBC1 CYP39A1 DEGS1 DEPTOR DHRS9 DLK1 DMBT1 DPP4 DPYSL3
DYNLT1 EAF2 EDN3 ELANE EPYC ETNK1 FABP4 FABP6 FCGBP FEZ1 FGG FHL1 FHOD3 FKBP11 FOXF1 FSD1 FUT9 GALNT14 GGH GLRX GNE GNG12 GNLY GREM1 HBB
HOXB7 HPGD HS2ST1 HS3ST3A1 IFITM1 IL17RA IL1RN INAVA INSIG1 INSM1 ITGAM JMJD6 KAT2B KBTBD11 KCNK3 KLRF1 KLRK1 KMO KRT1 KRT20 LILRA2 LMO2 LMO4 LOX LOXL2
LPCAT1 LYST MAF MAP3K8 MELK MGAT4A MICAL1 MITF MN1 MNAT1 MNDA MREG MS4A3 MS4A4A MSRB1 MTMR4 MUC4 MXRA7 MYB NBL1 NDUFA6 NEK7 NLRP2 NNT NPIPB3
NPTX2 NR4A3 NRGN OAT OLR1 ORC1 P4HB PAM PBLD PCOLCE2 PCTP PDIA3 PGAM1 PGK1 PITX1 PITX2 PKM PLCB1 PLIN3 PLPP3 POU4F1 PPP1R3C PRDX1 PRG2 PROM1
PRR4 PRTN3 PRUNE2 PSAT1 RAB29 RAB4A RASSF4 RBPMS RECK REEP5 REG1A RGS1 RHOBTB3 RNASE2 RNASE3 RNF130 RRM2 S100A7 S100A8 S100A9 S100P SAR1B SCN3A SCPEP1 SDF2L1
SERPINE2 SGK1 SH3BGRL SHB SI SLC1A1 SLC25A16 SLC26A2 SLC2A5 SLC38A6 SLC7A5 SLC7A7 SLURP1 SMC1A SMPDL3A SMYD3 SNRNP25 SORBS1 SOX11 SPOCK1 SRD5A1 ST18 STAR SYNM TBC1D31
TCEAL2 TCF12 TFEC TFPI TIMP3 TLE4 TLR4 TMC5 TMEM100 TNFAIP8 TOP2A TOX3 TPM2 TRAF3IP2 VLDLR VNN1 VSIG4 ZEB2 ZG16
